# BRD-K96147838_5-bromo-2-(4-(tert-butyl)benzamido)-4-chlorobenzoic acid KUC107591N_PC3_24.0_h_10.0_um

Organism: Homo sapiens
Source: Harmonizome dataset LINCS L1000 CMAP Signatures of Differentially Expressed Genes for Small Molecules
Set type: small molecule perturbation
Association: gene-small molecule associations by differential expression of gene following small molecule perturbation
Measurement: gene expression by L1000 assay

Increased expression (40):
- 1060P11.3
- AARS1 (alanyl-tRNA synthetase 1)
- ALDH2 (aldehyde dehydrogenase 2 family member)
- AREG (amphiregulin)
- ASNS (asparagine synthetase (glutamine-hydrolyzing))
- ASS1 (argininosuccinate synthase 1)
- ATF4 (activating transcription factor 4)
- CARS1 (cysteinyl-tRNA synthetase 1)
- CD9 (CD9 molecule)
- CHAC1 (ChaC glutathione specific gamma-glutamylcyclotransferase 1)
- COMP (cartilage oligomeric matrix protein)
- DDIT4 (DNA damage inducible transcript 4)
- EPAS1 (endothelial PAS domain protein 1)
- FBN2 (fibrillin 2)
- FST (follistatin)
- GADD45A (growth arrest and DNA damage inducible alpha)
- GADD45B (growth arrest and DNA damage inducible beta)
- GOLGA8B (golgin A8 family member B)
- HMOX1 (heme oxygenase 1)
- IGFBP3 (insulin like growth factor binding protein 3)
- IL1B (interleukin 1 beta)
- JUNB (JunB proto-oncogene, AP-1 transcription factor subunit)
- KRT14 (keratin 14)
- KRT17 (keratin 17)
- L1CAM (L1 cell adhesion molecule)
- LCN2 (lipocalin 2)
- MARS1 (methionyl-tRNA synthetase 1)
- MTHFD2 (methylenetetrahydrofolate dehydrogenase (NADP+ dependent) 2, methenyltetrahydrofolate cyclohydrolase)
- PCK2 (phosphoenolpyruvate carboxykinase 2, mitochondrial)
- PHGDH (phosphoglycerate dehydrogenase)
- PSAT1 (phosphoserine aminotransferase 1)
- PTP4A3 (protein tyrosine phosphatase 4A3)
- RTN2 (reticulon 2)
- SARS1 (seryl-tRNA synthetase 1)
- SHMT2 (serine hydroxymethyltransferase 2)
- SLC38A1 (solute carrier family 38 member 1)
- SLC7A11 (solute carrier family 7 member 11)
- SLC7A5 (solute carrier family 7 member 5)
- TRIB3 (tribbles pseudokinase 3)
- WSB1 (WD repeat and SOCS box containing 1)

Decreased expression (24):
SPDEF CALM1 HSPB8 TNC CCL18 RPA3 PER2 SLC26A2 TRIB2 NR2F2 HMGCS1 ALCAM TUBA1A CBR3 MARCKS ETV1 PTGER4 PNMA8A LYN ID4 HOXC6 HOXA10 ZW10 SOX4
